Organism: Homo sapiens
Source: CM4AI KOLF21J CRISPRi Gene Perturbation Atlas, Harmonizome

Up-regulated genes (219):
ACOT1, ACOT12, ADAM2, ADAM7, ADAMTSL5, ADGB, ADRA1B, ALDH4A1, ALPG, ANXA2R, APOA5, APOH, ARHGAP18, ARL13A, ARL4D, ASB12, BAAT, BMP5, BPIFB1, C10orf90, C2orf66, CAMP, CAPN10, CAPS, CARD8,
CBY2, CCDC198, CCDC78, CD1C, CD53, CD8A, CDHR4, CDHR5, CELF6, CER1, CETN2, CFAP141, CFAP206, CFC1, CFI, CHIT1, CHRM4, CHRM5, CHST5, CLEC4D, CLPSL1, CMTM5, CPEB3, CRAMP1, CRYAA,
CSF1R, CSNK2A3, CTAGE4, CTXND1, CYB5R3, DCAF4L1, DEPDC1, DEPP1, DEUP1, DMRT3, DNAI7, DRC7, EBLN1, ELF5, ENO2, ENTPD8, EPCIP, ERCC5, ETV3L, F2RL3, F5, FAM9C, FBXL22, FGF21, FNDC1,
FNDC9, FOLR1, FOXD1, FOXI2, FZD1, GABRA3, GALE, GBP4, GCSAML, GDF10, GFRAL, GJC2, GLIS3, GMNC, GOLGA6L4, GP5, GPR63, GRB10, GRIA2, H2BC1, HADHA, HCRTR2, HLA-DOB, HMX1, HSPA1L,
HTRA4, IL17D, ITGB3, IVNS1ABP, KCNJ10, KCNN4, KISS1, KISS1R, KRI1, KRT222, LAMA2, LAMB3, LGALS4, LGALSL, LMX1B, LOC107986837, LPAR5, MAL, MEAK7, MEIG1, MEOX2, MROH5, MTNR1B, NCR3, NDUFA11,
NDUFB2, NEU1, NMUR1, NOTCH2NLR, NPPA, NTRK1, NUDT18, OR51Q1, OR52P1, OR56B1, OR6J1, OR7A17, OSGIN1, OTOGL, OTP, OVCH1, OXER1, PCDH12, PCDH8, PCDHA7, PCDHGA4, PERM1, PGLYRP1, PIWIL3, PLA2G4E,
PNLIPRP2, POLG2, POLR3F, POU5F2, PPEF2, PPP1R27, PSORS1C1, RAB36, RAB40B, RAI2, RAMACL, RD3, RLN1, RP1, RSRC1, SAMD15, SERPINA5, SLC10A6, SLC32A1, SLC39A4, SLC51B, SLC6A2, SLFN14, SMKR1, SPAG6,
SPMIP11, SPNS3, SPOCD1, ST6GALNAC3, STAB1, STAG2, STK16, SUMO3, TAF15, TAS2R10, TAS2R3, TAS2R43, TAS2R5, TCF21, TCF23, TEP1, TEX38, TEX55, TINAG, TM4SF19, TMEM151B, TMEM176A, TMEM235, TMEM270, TMPRSS6,
TNFSF9, TNIP3, TRIM35, TRPM5, TSSK4, TTC29, TUBA3D, U2AF1L4, VSIG1, VWA3B, VWA7, WFDC13, WNT16, XNDC1N, ZCCHC17, ZNF554, ZNF559, ZNF597, ZNF843

Silenced gene: WDR6
